Organism: Homo sapiens
Source: Harmonizome dataset Tahoe Therapeutics Tahoe 100M Perturbation Atlas
Set type: drug perturbation
Association: gene-drug perturbation associations by differential expression of gene following drug perturbation
Measurement: gene expression by RNA-seq

Increased expression (100):
- EFNA5 (ephrin A5)
- USP34 (ubiquitin specific peptidase 34)
- IGF2BP2 (insulin like growth factor 2 mRNA binding protein 2)
- IGFBP3 (insulin like growth factor binding protein 3)
- PLOD2 (procollagen-lysine,2-oxoglutarate 5-dioxygenase 2)
- GAPDH (glyceraldehyde-3-phosphate dehydrogenase)
- AKAP12 (A-kinase anchoring protein 12)
- BRIP1 (BRCA1 interacting DNA helicase 1)
- CLTC (clathrin heavy chain)
- MMAB (metabolism of cobalamin associated B)
- DST (dystonin)
- HNRNPA2B1 (heterogeneous nuclear ribonucleoprotein A2/B1)
- PRELID2 (PRELI domain containing 2)
- SPTBN1 (spectrin beta, non-erythrocytic 1)
- MED13 (mediator complex subunit 13)
- MAML3 (mastermind like transcriptional coactivator 3)
- HSP90B1 (heat shock protein 90 beta family member 1)
- NFAT5 (nuclear factor of activated T cells 5)
- EZR (ezrin)
- SERPINE2 (serpin family E member 2)
- NPAS2 (neuronal PAS domain protein 2)
- ATXN1 (ataxin 1)
- FGFR2 (fibroblast growth factor receptor 2)
- FMN1 (formin 1)
- SEC31A (SEC31 homolog A, COPII component)
- ASPH (aspartate beta-hydroxylase)
- ACTG1 (actin gamma 1)
- RPS3 (ribosomal protein S3)
- NAV2 (neuron navigator 2)
- PDE4D (phosphodiesterase 4D)
- PICALM (phosphatidylinositol binding clathrin assembly protein)
- DSCAM (DS cell adhesion molecule)
- FTL (ferritin light chain)
- FNDC3B (fibronectin type III domain containing 3B)
- NAV1 (neuron navigator 1)
- HELZ (helicase with zinc finger)
- CALR (calreticulin)
- MAGI2 (membrane associated guanylate kinase, WW and PDZ domain containing 2)
- EXT1 (exostosin glycosyltransferase 1)
- VIM (vimentin)
- MYOF (myoferlin)
- YWHAZ (tyrosine 3-monooxygenase/tryptophan 5-monooxygenase activation protein zeta)
- SBF2 (SET binding factor 2)
- PALM2AKAP2 (PALM2 and AKAP2 fusion)
- SRPK2 (SRSF protein kinase 2)
- ARIH1 (ariadne RBR E3 ubiquitin protein ligase 1)
- HIVEP2 (HIVEP zinc finger 2)
- RORA (RAR related orphan receptor A)
- FNDC3A (fibronectin type III domain containing 3A)
- CALM1 (calmodulin 1)
- RPLP0 (ribosomal protein lateral stalk subunit P0)
- SLC38A1 (solute carrier family 38 member 1)
- DCBLD2 (discoidin, CUB and LCCL domain containing 2)
- RAB1A (RAB1A, member RAS oncogene family)
- LOX (lysyl oxidase)
- OGA (O-GlcNAcase)
- CALM2 (calmodulin 2)
- SMAD3 (SMAD family member 3)
- NDRG1 (N-myc downstream regulated 1)
- PPFIBP1 (PPFIB scaffold protein 1)
- SND1 (staphylococcal nuclease and tudor domain containing 1)
- FRMD4A (FERM domain containing 4A)
- NRG3 (neuregulin 3)
- IFIT2 (interferon induced protein with tetratricopeptide repeats 2)
- FAM13A (family with sequence similarity 13 member A)
- NKD1 (NKD inhibitor of Wnt signaling pathway 1)
- EIF1 (eukaryotic translation initiation factor 1)
- PITPNC1 (phosphatidylinositol transfer protein cytoplasmic 1)
- B2M (beta-2-microglobulin)
- STAG2 (STAG2 cohesin complex component)
- RPL23 (ribosomal protein L23)
- CDK6 (cyclin dependent kinase 6)
- ASH1L (ASH1 like histone lysine methyltransferase)
- TANC2 (tetratricopeptide repeat, ankyrin repeat and coiled-coil containing 2)
- GBE1 (1,4-alpha-glucan branching enzyme 1)
- PSD3 (pleckstrin and Sec7 domain containing 3)
- MYCBP2 (MYC binding protein 2)
- HMGA2 (high mobility group AT-hook 2)
- HSP90AB1 (heat shock protein 90 alpha family class B member 1)
- RAD51B (RAD51 paralog B)
- ZSWIM6 (zinc finger SWIM-type containing 6)
- FN1 (fibronectin 1)
- TPT1 (tumor protein, translationally-controlled 1)
- TMSB10 (thymosin beta 10)
- PDLIM5 (PDZ and LIM domain 5)
- FMNL2 (formin like 2)
- RASA3 (RAS p21 protein activator 3)
- BIRC6 (baculoviral IAP repeat containing 6)
- LDHA (lactate dehydrogenase A)
- BPTF (bromodomain PHD finger transcription factor)
- HUWE1 (HECT, UBA and WWE domain containing E3 ubiquitin protein ligase 1)
- MT2A (metallothionein 2A)
- NPC1 (NPC intracellular cholesterol transporter 1)
- SRRM2 (serine/arginine repetitive matrix 2)
- PTGS2 (prostaglandin-endoperoxide synthase 2)
- MDGA2 (MAM domain containing glycosylphosphatidylinositol anchor 2)
- RAB10 (RAB10, member RAS oncogene family)
- PRRC2B (proline rich coiled-coil 2B)
- ANKRD17 (ankyrin repeat domain 17)
- KTN1 (kinectin 1)

Decreased expression (100):
- PTMA (prothymosin alpha)
- IGF2 (insulin like growth factor 2)
- CADM2 (cell adhesion molecule 2)
- PEG10 (paternally expressed 10)
- SEMA3D (semaphorin 3D)
- ZNF608 (zinc finger protein 608)
- TENM3 (teneurin transmembrane protein 3)
- HSPA5 (heat shock protein family A (Hsp70) member 5)
- ARID4B (AT-rich interaction domain 4B)
- SEMA3A (semaphorin 3A)
- UBR5 (ubiquitin protein ligase E3 component n-recognin 5)
- GMDS (GDP-mannose 4,6-dehydratase)
- GNPDA1 (glucosamine-6-phosphate deaminase 1)
- RPLP1 (ribosomal protein lateral stalk subunit P1)
- SGIP1 (SH3GL interacting endocytic adaptor 1)
- LPP (LIM domain containing preferred translocation partner in lipoma)
- RBM25 (RNA binding motif protein 25)
- LAMB3 (laminin subunit beta 3)
- ITGB1 (integrin subunit beta 1)
- ARRDC3 (arrestin domain containing 3)
- CHCHD2 (coiled-coil-helix-coiled-coil-helix domain containing 2)
- ATP11A (ATPase phospholipid transporting 11A)
- MBNL1 (muscleblind like splicing regulator 1)
- GOLGB1 (golgin B1)
- PRKCA (protein kinase C alpha)
- PLCB1 (phospholipase C beta 1)
- RABGEF1 (RAB guanine nucleotide exchange factor 1)
- KCNMA1 (potassium calcium-activated channel subfamily M alpha 1)
- CPEB4 (cytoplasmic polyadenylation element binding protein 4)
- ZFAND3 (zinc finger AN1-type containing 3)
- TRIO (trio Rho guanine nucleotide exchange factor)
- NSMCE2 (NSE2 SUMO ligase component of SMC5/6 complex)
- PDE10A (phosphodiesterase 10A)
- ERRFI1 (ERBB receptor feedback inhibitor 1)
- NALF1 (NALCN channel auxiliary factor 1)
- HERC4 (HECT and RLD domain containing E3 ubiquitin protein ligase 4)
- PABPC1 (poly(A) binding protein cytoplasmic 1)
- MEF2A (myocyte enhancer factor 2A)
- RPS16 (ribosomal protein S16)
- GPC6 (glypican 6)
- SNX9 (sorting nexin 9)
- IMMP2L (inner mitochondrial membrane peptidase subunit 2)
- EGR1 (early growth response 1)
- UBE2Z (ubiquitin conjugating enzyme E2 Z)
- LUC7L3 (LUC7 like 3 pre-mRNA splicing factor)
- RPLP2 (ribosomal protein lateral stalk subunit P2)
- IGFBP5 (insulin like growth factor binding protein 5)
- RSRC1 (arginine and serine rich coiled-coil 1)
- ANXA2 (annexin A2)
- YWHAB (tyrosine 3-monooxygenase/tryptophan 5-monooxygenase activation protein beta)
- SCD (stearoyl-CoA desaturase)
- CDC42BPA (CDC42 binding protein kinase alpha)
- KMT2C (lysine methyltransferase 2C)
- CXCL8 (C-X-C motif chemokine ligand 8)
- MON2 (MON2 regulator of endosome-to-Golgi trafficking)
- SPAG9 (sperm associated antigen 9)
- ATRX (ATRX chromatin remodeler)
- KHDRBS1 (KH RNA binding domain containing, signal transduction associated 1)
- CARD16 (caspase recruitment domain family member 16)
- P4HA1 (prolyl 4-hydroxylase subunit alpha 1)
- ROBO2 (roundabout guidance receptor 2)
- JMJD1C (jumonji domain containing 1C)
- RBPJ (recombination signal binding protein for immunoglobulin kappa J region)
- RPL37 (ribosomal protein L37)
- MXD1 (MAX dimerization protein 1)
- EGFR (epidermal growth factor receptor)
- HSP90AA1 (heat shock protein 90 alpha family class A member 1)
- NF1 (neurofibromin 1)
- PARD3 (par-3 family cell polarity regulator)
- VCL (vinculin)
- MYO5B (myosin VB)
- PRRC2C (proline rich coiled-coil 2C)
- CEMIP (cell migration inducing hyaluronidase 1)
- DTNA (dystrobrevin alpha)
- SMYD3 (SET and MYND domain containing 3)
- RPS8 (ribosomal protein S8)
- SPATA13 (spermatogenesis associated 13)
- SP100 (SP100 nuclear body protein)
- NFIA (nuclear factor I A)
- HNRNPK (heterogeneous nuclear ribonucleoprotein K)
- WWP2 (WW domain containing E3 ubiquitin protein ligase 2)
- ARHGEF12 (Rho guanine nucleotide exchange factor 12)
- NCOA3 (nuclear receptor coactivator 3)
- SMURF1 (SMAD specific E3 ubiquitin protein ligase 1)
- SMG1 (SMG1 nonsense mediated mRNA decay associated PI3K related kinase)
- RPL26 (ribosomal protein L26)
- ARHGAP32 (Rho GTPase activating protein 32)
- AGAP1 (ArfGAP with GTPase domain, ankyrin repeat and PH domain 1)
- ARPC1B (actin related protein 2/3 complex subunit 1B)
- AREG (amphiregulin)
- ITGA6 (integrin subunit alpha 6)
- UBE2K (ubiquitin conjugating enzyme E2 K)
- WASF2 (WASP family member 2)
- KDM5B (lysine demethylase 5B)
- ZBTB20 (zinc finger and BTB domain containing 20)
- PTK2 (protein tyrosine kinase 2)
- CD55 (CD55 molecule (Cromer blood group))
- ANKRD12 (ankyrin repeat domain 12)
- MACF1 (microtubule actin crosslinking factor 1)
- LMO7 (LIM domain 7)

Set: Terfenadine_NCI-H596
Terfenadine perturbation in NCI-H596 cell line (Tahoe Therapeutics)
